Gene set: GSK3A_KD_GDS4305_184_human_U937 acute myeloid leukemia cell line
Species: Homo sapiens
Database: Harmonizome dataset GEO Signatures of Differentially Expressed Genes for Gene Perturbations
Study: GDS4305
Link: http://www.ncbi.nlm.nih.gov/geo/query/acc.cgi?acc=GDS4305
Set type: gene perturbation
Association: gene-gene associations by differential expression of gene A following perturbation of gene B
Measurement: gene expression by microarray

Increased expression (254):
ABCC2, ACD, ACOX2, ACR, ADAM18, ADCY7, ADGRE1, ALDH6A1, ALG1L2, ANKH, ANKRD1, ANKRD36B, ANXA1, ANXA2, ANXA2P2, AP1S2, APOC2, APOC4, APOF, APOLD1, ARHGEF3, ARID5B, ASB6, ASCC2, ATP10D,
ATP6V1H, ATXN3L, BAZ2B, BCL2L2, BNIP3L, BTG4, BTN3A2, C2, CALD1, CALHM2, CALML3, CAMP, CAMSAP1, CAPN2, CASP10, CASP7, CCNE2, CCR1, CD36, CD48, CD52, CD53, CD81, CD82, CD86,
CDC73, CDH2, CERT1, CES1, CHI3L1, CNBP, CNOT4, CSTA, CTSB, CTSO, CTSS, CX3CR1, CYP2C18, CYRIA, CYSLTR2, CYTIP, DNASE2, DOCK3, DPEP2, DPP3, DPYD, DSCAM, DUSP10, DYNLRB1, DYNLT1,
DYSF, ELAVL4, EVI2A, EVI2B, FAM114A1, FAM13A, FAM13B, FAP, FCER1A, FCER1G, FCGR1BP, FCGR2B, FDFT1, FIG4, FLRT1, FRMPD1, FTH1, FTH1P5, FUCA1, GABRA6, GAPVD1, GEM, GLIPR1, GPNMB, GPR18,
GPR183, GPR65, GVINP1, HCG26, HDAC7, HECA, HLA-DMA, HLA-DRB1, HOOK2, HPSE, IFI16, IFI6, IFIT1, IFNA5, IGF2R, IGSF3, IL10RA, IL10RB, IPCEF1, IRF7, IRF9, ITGAX, KCNMA1, KHDRBS2, KIAA0586,
KIF13B, KLF7, LCAT, LGALS2, LILRA5, LMAN1L, LPA, LRP10, LY6D, LY86, LY96, MAFB, MAGED2, MAGEH1, MCUB, MGAT4A, MMP3, MOB4, MS4A4A, MSH4, MSRB2, MYH2, MYOF, NAGK, NARS1,
NCF2, NDUFC2, NEDD4L, NET1, NQO1, NRBP1, NT5C, NUPR1, OAS1, OGFRL1, OLR1, OSBPL11, P2RY13, PEPD, PHACTR1, PIGB, PILRA, PIP, PLAU, PLS3, PML, POU3F3, POU5F1P3, PPARG, PRR16,
PSD3, PSMB9, PUDP, RAB11FIP1, RAB13, RAB3GAP2, RAB5A, RAB8B, RALGAPB, RASSF1, RBM4, RBM47, RECK, REEP1, RFPL2, RGS2, RIGI, RIMBP2, RIT1, RNASE4, RNASE6, RNMT, RPN2, RPS12, S100A10,
SCML1, SCPEP1, SEPTIN10, SERPINI1, SGK1, SLAMF1, SLC12A8, SLC17A5, SLC18A3, SLC24A3, SLC25A51, SLC2A3, SLC31A2, SLC36A1, SLC7A7, SMARCB1, SNHG3, SNIP1, SPARC, SSBP2, STAG3L4, STAM2, STK10, TAAR3P, TACR2,
TAF5L, TNFAIP3, TNFSF10, TNFSF4, TNFSF9, TOR1B, TPST1, TREM1, TRIB1, TRIM22, TROAP, TSC22D3, TUBA1A, TYROBP, UBE2D1, USP48, VAC14, VEGFA, VGLL3, VIM, VWA5A, WIPI1, WNT5B, WSB2, ZBTB43,
ZNF217, ZNF500, ZNF516, ZNF669

Decreased expression (223):
ANKRD28, SIGLEC5, GNL1, FAM107A, GABBR2, TNFRSF12A, RASL10A, CEACAM6, GSTK1, CCND2, C8orf33, BBX, NLE1, EFHD2, RSF1, CD38, WDR33, ABCC9, MARCKSL1, AP1G2, ICOSLG, HACD1, AZU1, NAMPT, PKN2,
RRN3, TPM1, RBM41, LOC644776, HTR3A, HTRA2, H2BC14, GPBP1L1, IGLL1, FXYD7, ST6GALNAC5, TEX264, SCN3B, PIGL, NFE2L3, SOX14, PDS5A, SETD6, RBPJ, UBAC1, GMEB2, ALDOA, DHRS9, POU1F1, GEMIN2,
RBBP7, FAM13C, H2AC17, GRAP, EML4, TPH1, PGAP1, SPATA31C1, SREBF1, EDN3, RIC8B, PFAS, MYBPC2, PHC3, LZTFL1, CNN2, MAMLD1, MEG3, EIF3F, RFPL3S, PRO2958, MOCS3, SLC1A5, MTHFD2, GUCY1A2,
KCNA3, POLR1G, CIAO2B, TAS2R4, RPL18P11, CASP6, NOL10, PLAC8, DHRS11, IGLV@, CALCOCO1, PCDHGB6, CALCR, NOTCH1, FAM86B1, CENPA, ATP5PO, PGK2, TATDN2, RPP30, SNAPC1, USP33, DPY19L4, SDHD, HLA-DQA1,
MDM2, SH2D3A, DUSP2, SLC22A4, ME2, NEDD4, SDK1, PLCH1, DIAPH2, RRM1, ERVH-6, MPZL2, PITPNM3, FCER2, APOA1, REN, POMT2, MAGEA10, SLC22A17, RPL3P7, RAB7A, KRT35, HTR4, FKBP14, DENND1A,
TXLNG, CCL25, FAF1, H3C11, SMAP1, SERPINB7, SEL1L3, RALBP1, ZNHIT6, BATF, GABRG3, FHL3, SERPINB1, LRRC2, MRPL4, N4BP1, KREMEN2, ZNF140, KEL, ID1, GAPDH, HDAC3, FLNB, RPL29, PEX16,
VDAC2, DNAJC8, DKFZP586K1520, MYC, MYCBP, NADK, HPD, GFI1, KCNC3, GRIA1, NFE2, BARD1, ACTL8, PODXL, ABLIM1, ARHGEF12, TDP2, HMGA2, CACNA2D3, RPL39L, MRPL46, TRIM24, CYFIP2, TUBA8, CST5,
SKI, SERHL, TENT5C, ART3, SATB1, DUSP5, TUBB2A, NUP155, MPL, PPP6R2, PPP2CB, DIS3, ZNF484, FN3K, PDE7B, DDX21, SLC27A2, MCAT, SREK1IP1, PREB, SLC16A10, WFDC2, CUX2, SHANK2, PARP8,
ENPP1, NSL1, IGF2BP2, CEACAM4, EGR1, SUPT7L, BTNL3, TGM5, ALCAM, IL17RC, SPOCK2, GJA4, STRADA, SNTB2, BAG2, GAL, EDA, KLHDC8A, MNS1, ESYT1, PUS1, POGLUT1, DCUN1D4
